LJP006 HEPG2 24H-radicicol-0.37
Homo sapiens, Enrichr library LINCS L1000 Chem Pert

Set type: genes differentially expressed after treatment with a drug or compound
Resource: https://clue.io/

Up-regulated or higher (71):
- TF (transferrin)
- APOD (apolipoprotein D)
- RERE (arginine-glutamic acid dipeptide repeats)
- CCR1 (C-C motif chemokine receptor 1)
- IGF1R (insulin like growth factor 1 receptor)
- DUSP22 (dual specificity phosphatase 22)
- DIO2 (iodothyronine deiodinase 2)
- EPHX1 (epoxide hydrolase 1)
- TNFSF10 (TNF superfamily member 10)
- AQP9 (aquaporin 9)
- CD163 (CD163 molecule)
- MT1X (metallothionein 1X)
- KCTD5 (potassium channel tetramerization domain containing 5)
- NBR1 (NBR1 autophagy cargo receptor)
- TP63 (tumor protein p63)
- RAPGEF2 (Rap guanine nucleotide exchange factor 2)
- HSPB1 (heat shock protein family B (small) member 1)
- NCF2 (neutrophil cytosolic factor 2)
- PEA15 (proliferation and apoptosis adaptor protein 15)
- S100A9 (S100 calcium binding protein A9)
- STXBP6 (syntaxin binding protein 6)
- GATA2 (GATA binding protein 2)
- CYBB (cytochrome b-245 beta chain)
- HMGCS2 (3-hydroxy-3-methylglutaryl-CoA synthase 2)
- SRGN (serglycin)
- CAST (calpastatin)
- SPP1 (secreted phosphoprotein 1)
- RARRES1 (retinoic acid receptor responder 1)
- TPM2 (tropomyosin 2)
- KRT17 (keratin 17)
- MT1G (metallothionein 1G)
- NPL (N-acetylneuraminate pyruvate lyase)
- PBX1 (PBX homeobox 1)
- RASSF2 (Ras association domain family member 2)
- ACSL1 (acyl-CoA synthetase long chain family member 1)
- MAGEA6 (MAGE family member A6)
- G6PD (glucose-6-phosphate dehydrogenase)
- BCL2A1 (BCL2 related protein A1)
- RAB11FIP1 (RAB11 family interacting protein 1)
- PALLD (palladin, cytoskeletal associated protein)
- DAB2 (DAB adaptor protein 2)
- CLU (clusterin)
- SDC2 (syndecan 2)
- HP (haptoglobin)
- ADAM9 (ADAM metallopeptidase domain 9)
- MAGEA3 (MAGE family member A3)
- CYP1B1 (cytochrome P450 family 1 subfamily B member 1)
- MERTK (MER proto-oncogene, tyrosine kinase)
- KLF9 (KLF transcription factor 9)
- ALCAM (activated leukocyte cell adhesion molecule)
- GOLM1 (golgi membrane protein 1)
- BCL3 (BCL3 transcription coactivator)
- ZMYM2 (zinc finger MYM-type containing 2)
- FSTL1 (follistatin like 1)
- HBB (hemoglobin subunit beta)
- KLF4 (KLF transcription factor 4)
- POLR1D (RNA polymerase I and III subunit D)
- RUNX3 (RUNX family transcription factor 3)
- BMP7 (bone morphogenetic protein 7)
- PLOD2 (procollagen-lysine,2-oxoglutarate 5-dioxygenase 2)
- MMP12 (matrix metallopeptidase 12)
- CD36 (CD36 molecule (CD36 blood group))
- CLDN8 (claudin 8)
- ANPEP (alanyl aminopeptidase, membrane)
- MAPKAPK2 (MAPK activated protein kinase 2)
- IL1RN (interleukin 1 receptor antagonist)
- RGS10 (regulator of G protein signaling 10)
- MARCKS (myristoylated alanine rich protein kinase C substrate)
- CSF2RB (colony stimulating factor 2 receptor subunit beta)
- RGS1 (regulator of G protein signaling 1)
- TMEM100 (transmembrane protein 100)

Down-regulated or lower (47):
RFC5, QPCT, SCG5, DHRS2, FXYD3, MAP7, TOP2A, SFRP1, HPGD, RRM2, INHBA, COL14A1, GALE, ELN, CDK1, CD47, PENK, NREP, EIF5, GLS, SERPINE2, TFPI2, ERGIC2, CEACAM6, ZWINT,
ANKRD10, ORMDL2, CD24, LAMA3, UBE2C, MRPL12, CHST2, E2F2, POLR2I, TYMS, TENT5A, TSPAN8, ITGA6, MAN1A1, CEBPA, CLGN, IGHM, SERPINE1, RAP1GDS1, DNTT, AKAP12, KCNJ15
